Organism: Mus musculus (genes given as human orthologs)
Source: Harmonizome dataset RummaGEO Gene Perturbation Signatures
Set type: gene perturbation
Association: gene-gene perturbation associations by differential expression of genes across RNA-seq samples from NCBI GEO
Measurement: gene expression by RNA-seq

Increased expression (38):
- CLEC1A (C-type lectin domain family 1 member A)
- EMC9 (ER membrane protein complex subunit 9)
- MAP1LC3A (microtubule associated protein 1 light chain 3 alpha)
- PHLDA3 (pleckstrin homology like domain family A member 3)
- PRADC1 (protease associated domain containing 1)
- B2M (beta-2-microglobulin)
- GLDN (gliomedin)
- KCTD3 (potassium channel tetramerization domain containing 3)
- MYOM3 (myomesin 3)
- MFNG (MFNG O-fucosylpeptide 3-beta-N-acetylglucosaminyltransferase)
- STEAP3 (STEAP3 metalloreductase)
- PTGER3 (prostaglandin E receptor 3)
- AKT2 (AKT serine/threonine kinase 2)
- SUMO1 (small ubiquitin like modifier 1)
- SLC22A3 (solute carrier family 22 member 3)
- BIN1 (bridging integrator 1)
- VKORC1 (vitamin K epoxide reductase complex subunit 1)
- TBCB (tubulin folding cofactor B)
- CGRRF1 (cell growth regulator with ring finger domain 1)
- MAP2K3 (mitogen-activated protein kinase kinase 3)
- TRARG1 (trafficking regulator of GLUT4 (SLC2A4) 1 (gene/pseudogene))
- SEC22A (SEC22 homolog A, vesicle trafficking protein)
- GABARAP (GABA type A receptor-associated protein)
- PBX1 (PBX homeobox 1)
- MPC1L (mitochondrial pyruvate carrier 1 like)
- NUDT18 (nudix hydrolase 18)
- TMT1B (thiol methyltransferase 1B)
- PRKCE (protein kinase C epsilon)
- NOP10 (NOP10 ribonucleoprotein)
- FLOT1 (flotillin 1)
- MSRB2 (methionine sulfoxide reductase B2)
- ARL5A (ARF like GTPase 5A)
- RGS17 (regulator of G protein signaling 17)
- ECH1 (enoyl-CoA hydratase 1)
- RAB34 (RAB34, member RAS oncogene family)
- MRPL40 (mitochondrial ribosomal protein L40)
- TCF19 (transcription factor 19)
- NFIB (nuclear factor I B)

Decreased expression (73):
RSPH14, MINAR1, TRMT9B, NF2, ZBTB16, AKAP1, MAML1, VWA3A, CBL, NT5DC3, MRTFA, WNT16, ACVR1, ANKRD52, RASGEF1C, KMT2D, ZCCHC8, VEZF1, DAPK1, KMT2E, SH3RF1, CCDC190, PABPC1L2B, GIT1, PCSK9,
PHF1, YAP1, JADE2, FGFR1, IPO7, ST3GAL1, CRYBB3, PRRC2A, BCL7A, TBX3, FBRS, SIK3, SETD1B, AGBL5, COL11A2, KDM3A, ATP2C2, NOTCH1, SYT8, AGR3, ALG10, HDGFL3, SUSD6, KCNE4, REXO1,
TBC1D2, KHDC4, SPEN, KIFC3, PCDH8, KMT2B, STON1, SACK1G, RIN3, RPS6KA6, ADGRG1, TSPO2, ATP13A1, ZNF609, UBAP2L, ILF3, COPA, LRP5, AMOT, AMN, MEF2D, FGFR3, HMGXB3

Gene list: GSE213632_1_v_6_acod1_mouse
ewat wt nd strain c57bl/6n normal chow diet time 16 weeks sex male vs ewat ko hfd strain c57bl/6n acod1 / high fat diet time 16 weeks sex male (RummaGEO, )
Study: GSE213632
Link: https://rummageo.com/term-search?q=GSE213632
